Organism: Homo sapiens
Source: Enrichr library LINCS L1000 Chem Pert
Set type: genes differentially expressed after treatment with a drug or compound
Resource: https://clue.io/

Up-regulated or higher (49):
- ADH5 (alcohol dehydrogenase 5 (class III), chi polypeptide)
- AP2S1 (adaptor related protein complex 2 subunit sigma 1)
- ARHGEF7 (Rho guanine nucleotide exchange factor 7)
- ATP6V0E1 (ATPase H+ transporting V0 subunit e1)
- BABAM2 (BRISC and BRCA1 A complex member 2)
- BBX (BBX high mobility group box domain containing)
- CA14 (carbonic anhydrase 14)
- CACYBP (calcyclin binding protein)
- CALM1 (calmodulin 1)
- CALY (calcyon neuron specific vesicular protein)
- CASKIN2 (CASK interacting protein 2)
- CBLL1 (Cbl proto-oncogene like 1)
- CCR1 (C-C motif chemokine receptor 1)
- CCR2 (C-C motif chemokine receptor 2)
- CDHR1 (cadherin related family member 1)
- CLDN18 (claudin 18)
- CLEC7A (C-type lectin domain containing 7A)
- CLPX (caseinolytic mitochondrial matrix peptidase chaperone subunit X)
- CMAHP (cytidine monophospho-N-acetylneuraminic acid hydroxylase, pseudogene)
- COL1A1 (collagen type I alpha 1 chain)
- CRYZ (crystallin zeta)
- EIF5A (eukaryotic translation initiation factor 5A)
- ERLIN1 (ER lipid raft associated 1)
- FBXO11 (F-box protein 11)
- FGA (fibrinogen alpha chain)
- GATA3 (GATA binding protein 3)
- GNG5 (G protein subunit gamma 5)
- GYG2 (glycogenin 2)
- HEXA (hexosaminidase subunit alpha)
- KDM4A (lysine demethylase 4A)
- KIAA0485
- KIDINS220 (kinase D interacting substrate 220)
- KRT84 (keratin 84)
- MAGOHB (mago homolog B, exon junction complex subunit)
- MARS1 (methionyl-tRNA synthetase 1)
- MDN1 (midasin AAA ATPase 1)
- NCK1 (NCK adaptor protein 1)
- NRF1 (nuclear respiratory factor 1)
- NUP62 (nucleoporin 62)
- PGGHG (protein-glucosylgalactosylhydroxylysine glucosidase)
- PRLH (prolactin releasing hormone)
- PROS1 (protein S)
- QTGAL (queuosine-tRNA galactosyltransferase)
- RAB11FIP2 (RAB11 family interacting protein 2)
- SASH3 (SAM and SH3 domain containing 3)
- STK10 (serine/threonine kinase 10)
- TFEB (transcription factor EB)
- TNFRSF11B (TNF receptor superfamily member 11b)
- TOP2A (DNA topoisomerase II alpha)

Down-regulated or lower (33):
- ACAA1 (acetyl-CoA acyltransferase 1)
- CDC14B (cell division cycle 14B)
- CCL18 (C-C motif chemokine ligand 18)
- APOA1 (apolipoprotein A1)
- IFT74 (intraflagellar transport 74)
- EN1 (engrailed homeobox 1)
- BTF3P11 (basic transcription factor 3 pseudogene 11)
- AGRN (agrin)
- ATG9A (autophagy related 9A)
- ZNF586 (zinc finger protein 586)
- CHMP6 (charged multivesicular body protein 6)
- ENPP1 (ectonucleotide pyrophosphatase/phosphodiesterase 1)
- ARRB2 (arrestin beta 2)
- HNRNPH2 (heterogeneous nuclear ribonucleoprotein H2)
- MTCL1 (microtubule crosslinking factor 1)
- DPYD (dihydropyrimidine dehydrogenase)
- HCG4 (HLA complex group 4)
- CYLD (CYLD lysine 63 deubiquitinase)
- CADM4 (cell adhesion molecule 4)
- DICER1 (dicer 1, ribonuclease III)
- DPM2 (dolichyl-phosphate mannosyltransferase subunit 2, regulatory)
- AVEN (apoptosis and caspase activation inhibitor)
- CORO1A (coronin 1A)
- FOXC2 (forkhead box C2)
- CLCA2 (chloride channel accessory 2)
- CARMIL1 (capping protein regulator and myosin 1 linker 1)
- SPAG7 (sperm associated antigen 7)
- AGTR2 (angiotensin II receptor type 2)
- URI1 (URI1 prefoldin like chaperone)
- BCL7A (BAF chromatin remodeling complex subunit BCL7A)
- KIAA0509
- REEP4 (receptor accessory protein 4)
- ATP2B1 (ATPase plasma membrane Ca2+ transporting 1)

Gene set: CPC017 HEPG2 6H-mibefradil dihydrochloride-10.0
